PDGFD
Homo sapiens, Harmonizome dataset LINCS L1000 CMAP CRISPR Knockout Consensus Signatures

platelet derived growth factor D. The protein encoded by this gene is a member of the platelet-derived growth factor family. The four members of this family are mitogenic factors for cells of mesenchymal origin and are characterized by a core motif of eight cysteines, seven of which are found in this factor. This gene product only forms homodimers and, therefore, does not dimerize with the other three family members. It differs from alpha and beta members of this family in having an unusual N-terminal domain, the CUB domain. Two splice variants have been identified for this gene. [provided by RefSeq, Jul 2008] (NCBI Entrez Gene Database, 80310)

Link: https://ncbi.nlm.nih.gov/gene/80310
Set type: gene perturbation
Association: gene-gene associations by differential expression of gene A following perturbation of gene B
Measurement: gene expression by L1000 assay

Increased expression (250):
RPS4Y1, TSPYL5, COL11A1, ASPN, CCP110, SFRP4, SLC24A3, MICAL2, CYP1B1, H1-0, CFB, FGFR2, ZBTB16, EIF1AY, HNMT, PTK2, SLC7A8, TCEAL9, CTSK, RAP2A, CSF2RB, SPINK1, RNASE1, ABHD3, CADPS2,
INSR, OLFM4, SCD, CXCL13, ALOX5, KDM5D, CCL19, TGFBI, PLXNC1, BRD4, ELAPOR1, PPM1B, PCP4, CPM, PLN, LRRFIP1, GAREM1, ANKRD11, HPGD, KIF5B, ALDH2, ZBTB20, GPNMB, CYP2B6, PON2,
APOD, PDGFRL, G0S2, CPA3, TFF3, MFAP5, ZNF12, FABP4, ORM1, SYBU, S100P, FILIP1L, DPT, GAB2, CRISP3, GLUL, SPOCK1, NDE1, REC8, COMP, SULF1, ZMIZ1, CEP15, NAV2, WSB1,
GREM1, SRC, STAG2, PDPK1, KLF13, ZBTB18, GOLM1, F13A1, LEPROT, LRIG1, THOC2, CYP4B1, EIF5B, FGFR1, RASA4, KRAS, RUFY3, CRISPLD2, MED13, SEPTIN10, RPS6KA5, SERINC5, COL10A1, C1S, CHN1,
ARPP19, TXNDC9, ANKRD10, IRS1, TPBG, CTSZ, PTCH1, KCNK1, PLA1A, SQLE, ABHD4, CDH11, TGFB1I1, RRM2, CXCL9, GOLGA8A, ENTPD4, ACP5, FIS1, KCNS3, DNAJA3, PIAS1, SCG5, ALDH3A1, IFT81,
INPP5A, ZMYM2, QKI, F5, ANXA3, ADRA2A, MICU2, CLDN1, KLF7, SAMD4A, ASPH, DUSP6, MMP9, DYNC1LI2, ABAT, DPYSL3, SERPINF1, CTSH, SPON2, CELF2, KAT2B, H2AJ, EMP2, TNS1, C4BPA,
CUX1, C1R, PID1, ADH1B, HNRNPA0, USP47, SFTPB, CADM1, ALDH1A1, LRP1, ASCL1, CD320, CPE, ZNF652, CHD7, NUP58, DMXL2, IL7R, REV1, TAGLN, ARMCX3, NACC2, TENT5A, NR2F2, VPS13C,
SCUBE2, CNTN1, KIF2A, XAF1, ACSL5, CPB1, SLC12A2, CSPP1, SULT1A1, ARMCX1, CCL18, MINK1, SECISBP2L, PCDH17, CACNA2D2, IFI6, MEOX1, RNF19B, LRP12, CAMKK2, ZCCHC2, ARID1A, MAN2A1, DNAJB14, MYBL1,
NID1, ZNF148, PDXDC1, XYLT1, CIT, SRSF11, DIPK1A, ADAM9, EPHX1, RNF6, CEACAM6, BASP1, NUSAP1, RTN2, PPP1R13B, MTF2, CEP170, PHACTR2, TIMP1, SMARCC2, VAMP1, SLC46A3, NEO1, NPM3, KCND3,
CEP350, MID1IP1, CLUHP3, SV2C, FANCI, NOVA1, TIMP3, ZNF91, CDK5R1, TLCD3A, ALCAM, FUT8, AXIN1, DDX3Y, TNS3, BTBD1, DAAM2, G3BP2, RUFY2, UPF3A, ADCY9, RNF13, RAB2A, BTG1, ARFGEF1

Decreased expression (250):
FCGBP, FABP7, CX3CR1, SERPINB6, BAMBI, KRT14, KRT17, CYTL1, S100A2, CSTA, PRSS21, SCGB2A1, S100A7, DEFB1, ID3, CRYBG1, GPX3, SLPI, XIC, KRT15, PITX3, NVL, EMX2, AQP3, NDRG1,
SERPINB2, PI3, GALNT14, CAMK2N1, ALOX5AP, CCDC85B, CDH1, GAP43, CHEK2, TRIM29, IVNS1ABP, CLTB, KRT5, BBOX1, S100A8, RPP40, KRT6A, AHNAK2, COG7, RNASET2, PLK1, GDI2, ZNF185, F2RL1, EZR,
ABCG2, CA12, BCL11A, IGLL1, PFKP, SLC25A6, RPS5, SCGB2A2, H1-2, PODXL, LRRN3, MAL, FAM107A, TARBP1, IL2RG, LTF, RRAS2, ACP6, GJA1, KRT16, HDDC2, FLOT1, FOXG1, POLR2F, SNRPB,
L1CAM, COCH, PERP, IFRD2, PCNA, DNTT, CIAO2B, VNN1, CD59, SATB2, CCK, DUSP22, NME1, KRT6B, GMDS, HEBP2, EYA2, SLC2A5, ATP5F1C, PCCB, RAB25, SLC4A4, PRMT1, PDE4B, ABCG1,
CD14, CXADR, CYCS, SLC14A1, NELFE, MAST4, HSPB1, SERPINB3, SLC1A1, PITX1, MEF2C, KCTD12, TICAM1, CRYAB, PLIN3, MYOF, ITM2A, KCNN4, EFNA1, NDUFA8, FSCN1, CDC123, SNHG32, AUTS2, COL9A3,
RNASEH2A, PDCD2, QRSL1, SPRR1B, PLCB1, FERMT1, CD53, CYB561, CLDN10, TAF10, ASCC2, FOSL2, PTN, RGS2, DRG1, SMAGP, DCTD, CLDN8, HOXB7, TSPAN1, RGS10, SPINK2, ESM1, MEN1, RCAN1,
NEFH, PSMB9, ANGPT1, RPL36, ATP1A1, TDP1, IER2, ADA, HOMER3, FXYD3, KRT10, ZNF395, STON1, TMEM230, PRPF4, COLEC12, PYGB, NIPSNAP1, TMEM50B, PSME1, STYXL1, HSP90B2P, CREM, ADH5, COX6B1,
NXT1, SRPX, FLNB, ELP4, LGALS13, SMU1, PLA2G2A, LCN2, TOR1AIP1, MKKS, NSDHL, SLC15A2, SRPRB, GUK1, HOPX, GATD3, CNPY3, STEAP1, CALML3, DUSP2, NFKB1, KRT13, RPS9, RRAS, SINHCAF,
CLCA2, BDH2, ALDH3B2, TBP, APBB1IP, CAPNS1, RB1, CCT5, PMP2, MRPS16, UQCR10, TCTA, SNX17, CRIPT, TFPI, COXFA4L2, TMEM168, ARPC5, PGK1, MAP2K5, COX4I1, CLCA4, ASH2L, GAL, MSRB2,
CDK2AP2, ALDH8A1, BABAM2, RBKS, TBX2, SLC22A4, SMC1A, ADSL, TFDP2, MPV17, TPX2, IGFBP6, SH3BGR, ACOT8, TRIM16, RAB4A, BSG, FXYD5, NDUFAF3, LINC00623, ITGB4, TCTN2, LSM3, NDUFA9, TTC1
